Organism: Rattus norvegicus
Source: Enrichr library DrugMatrix
Set type: genes differentially expressed in rat or human cells and tissues after a compound
Resource: https://ntp.niehs.nih.gov/drugmatrix/

Up-regulated or higher (301):
Tomm22, Stt3b, Urod, Gars1, Hmgb2, Scn4a, Clpx, Btg2, Faap24, Bcas2, Rack1, Pld2, Ptdss1, Timm13, Pnrc2, Cd14, Pola2, Sod1, Stmn1, Atp2b1, Hnrnpk, Stk10, Rhog, Pgk1, Hrg,
Uhrf2, Uqcrh, Pklr, Rbm3, Nap1l4, Cd37, Slc16a3, Papola, Ogfrl1, Larp4b, RGD1564906, Eri1, Maf1, Fbxo9, Diaph1, Pdcd2, Zfp644, Lgals3, Mthfd2, Cdc42ep3, Ranbp9, Sertad2, Kcna2, Emc10, Plac8,
Rilpl2, Lage3, Atp6v0b, Rps5, Anxa1, Fos, Rnf19a, Vdac3, Cblb, Cd2bp2, Plbd1, Sppl2a, Tsc22d3, Fundc1, Tprg1l, Eef1b2, Maf, Adora3, Arl8b, Ankrd13c, Fam117a, Serf2, Hspe1, Casp2, Snx5,
Rcor1, Ndufb11, Nap1l1, Pcbp1, Amfr, Alad, Arhgdib, Tmem167b, Cul3, Tnfsf13, Churc1, Racgap1, Ccl6, Topbp1, Alpk3, Macroh2a1, Bkgd, Jmjd1c, Wdr1, Runx1, Hip1r, Eif3h, Mrps12, Rbis, Lsm14a,
Gpsm3, Dnpep, Micos10, Rpl23, Pabir1, Capn15, Cnp, Tmem14c, Immt, Cib1, Myadm, Lcp1, Mrps35, Inhbe, Acyp1, Mrpl43, Rpp14, Gsta2, Nid2, Nptxr, Prg2, Rps19, Ssna1, Park7, Pkib,
Qki, Clta, Ifngr1, Lamp1, Med1, Mmp14, Wbp2, Ssx2ip, Cs, Ndufv2, Mier1, Lsm5, Rela, Zfx, Cdkn2c, Gmfg, Ccni, Dusp7, Clns1a, Per1, Glul, Ghdc, Tsc22d4, Rps15, Cd40,
Fbl, Cggbp1, Dnajc8, Yars1, HIST1H4B, Snx2, Smap2, Kgd4, Mpst, Mrpl18, Pon2, Jchain, Shmt2, Cndp1, Gins1, RGD1561181, Txnip, Pacc1, Tyrobp, Smim14, Cr1l, Son, Rnps1, Pnp, Hmga2,
Nme2, Dnajc9, Selenoh, Sit1, Timm8a1, Rbbp7, Rps11, Dapk1, Memo1, Arf4, Galnt2, Atp6ap2, Cdc42, Carhsp1, Tubb5, Ndel1, Tmed7, H1f0, Bud31, Nlgn2, Snrpel1, Prr13, Mrpl53, Rnf10, Cdip1,
Prpf39, Polr1h, Farsb, Acaa2, Slc30a9, Ddx54, Lsp1, Cxxc5, Rsrc2, Hmbs, Copb2, Glcci1, Pnpla2, Sars1, Rps6, Snrnp27, Kmt2c, Glod5, Usp1, Ybx3, Fmnl3, Cdc50a, Ccnt2, Ubxn6, Mmp9,
Asic3, Snx3, Rpl35a, Lypla2, Haus4, Gripap1, Atp5f1a, Id2, Septin1, Bst1, Uba2, Gadd45a, St3gal6, Atp6v1a, Fcmr, Tbca, Ldhal1, Txn1, Btf3, Gpbp1, Cox7a2l, Zfp36l2, Tuba1b, Zfp36, Zfand6,
Calm2, Clk3, Sub1, Myo9b, Pgam1, Rfx7, Rbm17, Vim, Tmem134, Ctsf, Rnasel, Fth1, Cstb, Tsen34, HIAT1, Pitpnb, Sft2d1, Zc3hc1, Orai1, Banf1, Tnf, Tmem263, Tspan3, Tubb4b, Vps72,
Bpgm, Ccdc28a, Dync1i2, Mgat3, Tfrc, Wtap, Mrps5, Xpo1, Commd8, Bri3, Prps1, Katnbl1, Cdca4, Rps20, Coxfa4l3, Ube2b, C1h11orf58, Sf3b2, Pecr, Rps8, Ubl3, Rere, Macir, Pan3, G0s2,
S100a9

Down-regulated or lower (299):
Abcb6, Abtb1, Acp5, Acta2, Actl6a, Akap17a, Akr1a1, Alox5ap, Als2cl, Anapc2, Ap2m1, Apobec1, Arap1, ARD1, Arhgap45, Arid2, Arl4a, Arpc1b, Atg101, Atosb, Atp5f1c, Atp5mc1, Atp5mc3, Atp5pb, B3GNT1,
Bach1, Bap1, Baz1b, Bsdc1, Bsg, C17h6orf62-ps1, Ca2, Cabin1, Canx, Cavin2, Cbln2, Ccdc12, Cd36, Cd48, Cd53, Cd63, Cdc25b, Cdh1, Cdipt, Clk4, Cln6, Cmtm7, Cnot9, Cnppd1, Col10a1,
Col1a1, Col9a2, Copa, Cops4, Cotl1, Cox5a, Cox7b, Csrp1, Ctcf, Ctsz, Cxcl12, Cyb561a3, Cycs, Dars1, Ddx1, Degs1, Dek, Dennd4b, Dhrs1, Dnase1l3, Dock8, Dohh, Dot1l, Dstn, Dus1l,
Dynll1, Eef1g, Eif2s1, Eif3g, Eif4a1, Eif4e2, Emc6, Erp29, Ewsr1, Ezh1, F5, Fam111a, Fam120a, Fancd2, Fbxw5, Fcgrt, Fcna, Fcnb, Fech, Fermt3, Fgl2, Fhl1, Flna, Furin, Gar1,
Gclm, Gdi2, Ggh, Git2, Gp5, Gpx3, Gss, Gtpbp2, Guk1, Gypc, Hal, Hck, Hdac1, Hemgn, Hipk1, Hmgn3, Hnrnpa1, Hnrnpm, Idh3g, Igfbp5, Ints13, Isca1, Itm2c, Kansl2, Kat2b,
Kcnn4, Kdelr2, Kel, Khk, Kifc1, Kmt5c, Kntc1, Lamtor1, Lat, Lbr, Lcn2, Lcp2, Ldha, Lgals3bp, Lgalsl, Lig1, Lig4, LOC366772, LOC682398, Lyz2, Mag, Map2k5, Map3k12, Marf1, Med20,
Mgat1, Mif, Mki67, Mkrn1, Mob1a, Mpp1, Mrpl17, Mxd3, Mybl2, Myh9, Ncln, Ndufa3, Ndufb10, Ndufb8, Nedd4, Nkg7, Nop53, Npm1, Npy, Nsmaf, Nsun2, Nxt1, Odc1, Orm1, Ostf1,
P2rx1, P4hb, Pcolce, Pgap6, Phospho1, Pik3cd, Pilrb2l2, Pip4k2a, Pla1a, Ppif, Ppp1cc, Prdx2, Prf1, Prph, Psma4, Psmb3, Psmc4, Psmd13, Psmd2, Psme1, Psme4, Ptpn18, Pts, Pttg1ip, Puf60,
Rab11b, Rab27a, Rab29, Rasa3, Rb1, Rbm10, Rbm8a, Rbpms2, Rexo2, RGD1563521, Rheb, Rhoc, Rnpep, Rpl10, Rpl10a, Rpl12, Rpl29, Rpl6, Rps17, Rps3a, Rraga, Rsad2, RT1-Da, S100a4, Sae1,
Scoc, Selenop, Sephs1, Septin2, Septin5, Serbp1, Sfpq, Slc16a1, Slc25a3, Slc40a1, Slc4a1, Slc66a2, Slc6a18, Slc7a7, Slc7a9, Slpi, Sltm, Smad5, Smco4, Snw1, Sparc, Spats2, Spc24, Spcs3, Spp1,
Src, Srd5a3, Srgn, Srsf11, Srsf5, Stat2, Stk38, Stmp1, Strip1, Sumo3, Syk, Tcp1, Tcp11l2, Tfdp1, Tgfbr1, Tln1, Tmbim6, Tmcc2, Tmed2, Tmem256, Tmem50a, Tmpo, Tnc, Tnfsf12, Tollip,
Top1, Tpm4, Tpsb2, Tpt1, Trak2, Trim28, Trir, Tspan8, Ttyh3, Ubqln4, Ucp2, Unc119, Uso1, Usp7, Vcam1, Vps29, Vwf, Xpo7, Ybx1, Ypel3, Ypel4, Ywhag, Zdhhc16, Zfp219

Gene set: Sodium Arsenite-10 mg/kg in Saline-Rat-Bone marrow-0.25d
